Organism: Homo sapiens
Source: Harmonizome dataset NIBR DRUG-seq U2OS MoA Box Gene Expression Profiles
Set type: drug perturbation
Association: gene-drug perturbation associations by differential expression of gene following drug perturbation
Measurement: gene expression by RNA-seq

Increased expression (10):
PPDPF, APRT, RPL31, FBXW5, DMAC1, ELOB, BLVRB, HSPB1, RHOG, KRT81

Decreased expression (3):
- ETFA (electron transfer flavoprotein subunit alpha)
- ZFP64 (ZFP64 zinc finger protein)
- LZTS2 (leucine zipper tumor suppressor 2)

Gene set: BF-13-HM71_1uM
Dose=1uM, 5-chloro-2-N-[4-[4-(4-methylpiperazin-1-yl)piperidin-1-yl]-2-propan-2-yloxyphenyl]-4-N-(2-propan-2-ylsulfonylphenyl)pyrimidine-2,4-diamine, ALK Inhibitors targeting ALK (Novartis, 59737752)
Link: https://pubchem.ncbi.nlm.nih.gov/compound/59737752
